Organism: Homo sapiens
Source: Enrichr library LINCS L1000 Chem Pert
Set type: genes differentially expressed after treatment with a drug or compound
Resource: https://clue.io/

Up-regulated or higher (138):
- ABLIM1 (actin binding LIM protein 1)
- ACADVL (acyl-CoA dehydrogenase very long chain)
- ADD3 (adducin 3)
- ALDH1A3 (aldehyde dehydrogenase 1 family member A3)
- ALDH5A1 (aldehyde dehydrogenase 5 family member A1)
- AMFR (autocrine motility factor receptor)
- ANXA11 (annexin A11)
- AQP3 (aquaporin 3 (Gill blood group))
- AREG (amphiregulin)
- ATP2B1 (ATPase plasma membrane Ca2+ transporting 1)
- BBLN (bublin coiled coil protein)
- C1QTNF3 (C1q and TNF related 3)
- C1R (complement C1r)
- C1S (complement C1s)
- CADM1 (cell adhesion molecule 1)
- CALD1 (caldesmon 1)
- CD302 (CD302 molecule)
- CD320 (CD320 molecule)
- CD47 (CD47 molecule)
- CD81 (CD81 molecule)
- CD8A (CD8 subunit alpha)
- CENPE (centromere protein E)
- CHI3L1 (chitinase 3 like 1)
- CLTB (clathrin light chain B)
- COL11A1 (collagen type XI alpha 1 chain)
- COL5A2 (collagen type V alpha 2 chain)
- CP (ceruloplasmin)
- CPM (carboxypeptidase M)
- CTSB (cathepsin B)
- CTSO (cathepsin O)
- CXADR (CXADR cell adhesion molecule)
- CXCL8 (C-X-C motif chemokine ligand 8)
- CXCL9 (C-X-C motif chemokine ligand 9)
- CYB5A (cytochrome b5 type A)
- CYP1A2 (cytochrome P450 family 1 subfamily A member 2)
- DBN1 (drebrin 1)
- DDHD2 (DDHD domain containing 2)
- DNPH1 (2'-deoxynucleoside 5'-phosphate N-hydrolase 1)
- ECM1 (extracellular matrix protein 1)
- EFNB2 (ephrin B2)
- EI24 (EI24 autophagy associated transmembrane protein)
- EIF1AY (eukaryotic translation initiation factor 1A Y-linked)
- EPHX1 (epoxide hydrolase 1)
- F3 (coagulation factor III, tissue factor)
- FHL1 (four and a half LIM domains 1)
- FOLH1 (folate hydrolase 1)
- FOLR1 (folate receptor alpha)
- FST (follistatin)
- GALNT12 (polypeptide N-acetylgalactosaminyltransferase 12)
- GBP1 (guanylate binding protein 1)
- GM2A (ganglioside GM2 activator)
- GNG10 (G protein subunit gamma 10)
- GPX1 (glutathione peroxidase 1)
- GSTP1 (glutathione S-transferase pi 1)
- GUK1 (guanylate kinase 1)
- GZMB (granzyme B)
- GZMK (granzyme K)
- HLA-DQA1 (major histocompatibility complex, class II, DQ alpha 1)
- HLA-DQB1 (major histocompatibility complex, class II, DQ beta 1)
- HOPX (HOP homeobox)
- HSD11B1 (hydroxysteroid 11-beta dehydrogenase 1)
- ID4 (inhibitor of DNA binding 4)
- IFITM1 (interferon induced transmembrane protein 1)
- IFITM2 (interferon induced transmembrane protein 2)
- IFITM3 (interferon induced transmembrane protein 3)
- IGFBP7 (insulin like growth factor binding protein 7)
- IGHM (immunoglobulin heavy constant mu)
- IL13RA2 (interleukin 13 receptor subunit alpha 2)
- ISYNA1 (inositol-3-phosphate synthase 1)
- ITGB5 (integrin subunit beta 5)
- KDM5D (lysine demethylase 5D)
- LAMC1 (laminin subunit gamma 1)
- LCK (LCK proto-oncogene, Src family tyrosine kinase)
- LCN2 (lipocalin 2)
- LMO3 (LIM domain only 3)
- LRBA (LPS responsive beige-like anchor protein)
- MAGEA3 (MAGE family member A3)
- MAGEA6 (MAGE family member A6)
- MALT1 (MALT1 paracaspase)
- MBOAT7 (membrane bound acylglycerophosphatidylinositol O-acyltransferase MBOAT7)
- ME1 (malic enzyme 1)
- METRN (meteorin, glial cell differentiation regulator)
- MMP7 (matrix metallopeptidase 7)
- MSN (moesin)
- MT1E (metallothionein 1E)
- MT1F (metallothionein 1F)
- MT1G (metallothionein 1G)
- MT1H (metallothionein 1H)
- MXRA5 (matrix remodeling associated 5)
- MXRA7 (matrix remodeling associated 7)
- ODC1 (ornithine decarboxylase 1)
- OSBPL10 (oxysterol binding protein like 10)
- PDLIM2 (PDZ and LIM domain 2)
- PFKM (phosphofructokinase, muscle)
- PGGHG (protein-glucosylgalactosylhydroxylysine glucosidase)
- PLS3 (plastin 3)
- POMGNT1 (protein O-linked mannose N-acetylglucosaminyltransferase 1 (beta 1,2-))
- PRKACB (protein kinase cAMP-activated catalytic subunit beta)
- PRKAR2B (protein kinase cAMP-dependent type II regulatory subunit beta)
- PYCR1 (pyrroline-5-carboxylate reductase 1)
- QDPR (quinoid dihydropteridine reductase)
- R3HDM4 (R3H domain containing 4)
- RAB2A (RAB2A, member RAS oncogene family)
- RGS1 (regulator of G protein signaling 1)
- RPL31 (ribosomal protein L31)
- RPS4Y1 (ribosomal protein S4 Y-linked 1)
- RPS6KA1 (ribosomal protein S6 kinase A1)
- RUBCNL (rubicon like autophagy enhancer)
- SAT1 (spermidine/spermine N1-acetyltransferase 1)
- SCG2 (secretogranin II)
- SCPEP1 (serine carboxypeptidase 1)
- SDC3 (syndecan 3)
- SDCBP (syndecan binding protein)
- SEL1L3 (SEL1L family member 3)
- SELENBP1 (selenium binding protein 1)
- SEMA3A (semaphorin 3A)
- SERPING1 (serpin family G member 1)
- SLC5A6 (solute carrier family 5 member 6)
- SLCO1B3 (solute carrier organic anion transporter family member 1B3)
- SORD (sorbitol dehydrogenase)
- SPON1 (spondin 1)
- STAT1 (signal transducer and activator of transcription 1)
- STC1 (stanniocalcin 1)
- SUCLG2 (succinate-CoA ligase GDP-forming subunit beta)
- TCIM (transcriptional and immune response regulator)
- TCL1A (TCL1 family AKT coactivator A)
- TMEM47 (transmembrane protein 47)
- TNFAIP2 (TNF alpha induced protein 2)
- TPGS2 (tubulin polyglutamylase complex subunit 2)
- TRAC (T cell receptor alpha constant)
- TRBC1 (T cell receptor beta constant 1)
- TSPAN4 (tetraspanin 4)
- TTC3 (tetratricopeptide repeat domain 3)
- TUSC3 (tumor suppressor candidate 3)
- UBE2E3 (ubiquitin conjugating enzyme E2 E3)
- VTCN1 (V-set domain containing T cell activation inhibitor 1)
- XAF1 (XIAP associated factor 1)
- ZMYM2 (zinc finger MYM-type containing 2)

Down-regulated or lower (106):
- TFAP2C (transcription factor AP-2 gamma)
- PLPP3 (phospholipid phosphatase 3)
- CGRRF1 (cell growth regulator with ring finger domain 1)
- BAG3 (BAG cochaperone 3)
- SLC16A3 (solute carrier family 16 member 3)
- DTL (denticleless E3 ubiquitin protein ligase adapter)
- NOL11 (nucleolar protein 11)
- MARCKS (myristoylated alanine rich protein kinase C substrate)
- NOP56 (NOP56 ribonucleoprotein)
- TBP (TATA-box binding protein)
- NVL (nuclear VCP like)
- SCAND1 (SCAN domain containing 1)
- NFKBIA (NFKB inhibitor alpha)
- CDCA4 (cell division cycle associated 4)
- ADM (adrenomedullin)
- SOX4 (SRY-box transcription factor 4)
- PTX3 (pentraxin 3)
- PCNA (proliferating cell nuclear antigen)
- MYC (MYC proto-oncogene, bHLH transcription factor)
- S100P (S100 calcium binding protein P)
- PLIN2 (perilipin 2)
- KDM3A (lysine demethylase 3A)
- KLF4 (KLF transcription factor 4)
- DNAJB1 (DnaJ heat shock protein family (Hsp40) member B1)
- POLG2 (DNA polymerase gamma 2, accessory subunit)
- CA12 (carbonic anhydrase 12)
- IVNS1ABP (influenza virus NS1A binding protein)
- NUP62 (nucleoporin 62)
- KYNU (kynureninase)
- MTSS1 (MTSS I-BAR domain containing 1)
- TFF1 (trefoil factor 1)
- MELK (maternal embryonic leucine zipper kinase)
- CDK1 (cyclin dependent kinase 1)
- CCNB2 (cyclin B2)
- KRT15 (keratin 15)
- H2AX (H2A.X variant histone)
- SMG8 (SMG8 nonsense mediated mRNA decay factor)
- UBE2A (ubiquitin conjugating enzyme E2 A)
- IMP3 (IMP U3 small nucleolar ribonucleoprotein 3)
- RPP38 (ribonuclease P/MRP subunit p38)
- PPM1D (protein phosphatase, Mg2+/Mn2+ dependent 1D)
- PCLAF (PCNA clamp associated factor)
- NUSAP1 (nucleolar and spindle associated protein 1)
- GATA3 (GATA binding protein 3)
- VEZF1 (vascular endothelial zinc finger 1)
- UBE2C (ubiquitin conjugating enzyme E2 C)
- IER5 (immediate early response 5)
- MAPKAPK3 (MAPK activated protein kinase 3)
- GINS1 (GINS complex subunit 1)
- XBP1 (X-box binding protein 1)
- CCNF (cyclin F)
- CCNA2 (cyclin A2)
- BAMBI (BMP and activin membrane bound inhibitor)
- AKR1C2 (aldo-keto reductase family 1 member C2)
- GABPB1 (GA binding protein transcription factor subunit beta 1)
- SDC4 (syndecan 4)
- DLK1 (delta like non-canonical Notch ligand 1)
- CDC20 (cell division cycle 20)
- CENPU (centromere protein U)
- NGDN (neuroguidin)
- CDKN1B (cyclin dependent kinase inhibitor 1B)
- POP4 (POP4 ribonuclease P/MRP subunit)
- OPN3 (opsin 3)
- IGF1R (insulin like growth factor 1 receptor)
- CD58 (CD58 molecule)
- ICAM2 (intercellular adhesion molecule 2)
- TSPYL5 (TSPY like 5)
- GPSM2 (G protein signaling modulator 2)
- AKR1C3 (aldo-keto reductase family 1 member C3)
- NXT1 (nuclear transport factor 2 like export factor 1)
- PHF20 (PHD finger protein 20)
- ASXL1 (ASXL transcriptional regulator 1)
- SNRPB2 (small nuclear ribonucleoprotein polypeptide B2)
- EIF2S1 (eukaryotic translation initiation factor 2 subunit alpha)
- ASF1A (anti-silencing function 1A histone chaperone)
- TIMM9 (translocase of inner mitochondrial membrane 9)
- CALML5 (calmodulin like 5)
- SPINK1 (serine peptidase inhibitor Kazal type 1)
- NOTCH2NLA (notch 2 N-terminal like A)
- MACF1 (microtubule actin crosslinking factor 1)
- AURKA (aurora kinase A)
- RAE1 (ribonucleic acid export 1)
- ARMCX1 (armadillo repeat containing X-linked 1)
- POLE2 (DNA polymerase epsilon 2, accessory subunit)
- NET1 (neuroepithelial cell transforming 1)
- IDI1 (isopentenyl-diphosphate delta isomerase 1)
- ZMYND8 (zinc finger MYND-type containing 8)
- CD24 (CD24 molecule)
- HMGB2 (high mobility group box 2)
- CITED2 (Cbp/p300 interacting transactivator with ED-rich tail 2)
- ZHX2 (zinc fingers and homeoboxes 2)
- XIST (X inactive specific transcript)
- EAPP (E2F associated phosphoprotein)
- HSPA8 (heat shock protein family A (Hsp70) member 8)
- MKKS (MKKS centrosomal shuttling protein)
- PLAGL2 (PLAG1 like zinc finger 2)
- ELAVL1 (ELAV like RNA binding protein 1)
- MYB (MYB proto-oncogene, transcription factor)
- MCM10 (minichromosome maintenance 10 replication initiation factor)
- PIK3R4 (phosphoinositide-3-kinase regulatory subunit 4)
- IGF2BP3 (insulin like growth factor 2 mRNA binding protein 3)
- PPP1R3C (protein phosphatase 1 regulatory subunit 3C)
- CDKN3 (cyclin dependent kinase inhibitor 3)
- GAS2 (growth arrest specific 2)
- CRNKL1 (crooked neck pre-mRNA splicing factor 1)
- EIF2S2 (eukaryotic translation initiation factor 2 subunit beta)

Set: LJP009 MCF7 24H-saracatinib-10
